# CPC017 A549 6H-wortmannin-10.0

Organism: Homo sapiens
Source: Enrichr library LINCS L1000 Chem Pert
Set type: genes differentially expressed after treatment with a drug or compound
Resource: https://clue.io/

Up-regulated or higher (100):
- GFAP (glial fibrillary acidic protein)
- HLA-DRA (major histocompatibility complex, class II, DR alpha)
- GUF1 (GTP binding elongation factor GUF1)
- ENPP1 (ectonucleotide pyrophosphatase/phosphodiesterase 1)
- CRBN (cereblon)
- CBLL1 (Cbl proto-oncogene like 1)
- IGHMBP2 (immunoglobulin mu DNA binding protein 2)
- ENTREP3 (endosomal transmembrane epsin interactor 3)
- ITGB1BP1 (integrin subunit beta 1 binding protein 1)
- PWP1 (PWP1 homolog, endonuclein)
- DDX4 (DEAD-box helicase 4)
- TIMP3 (TIMP metallopeptidase inhibitor 3)
- IL13RA1 (interleukin 13 receptor subunit alpha 1)
- CLEC4A (C-type lectin domain family 4 member A)
- TLCD3A (TLC domain containing 3A)
- ITGA2B (integrin subunit alpha 2b)
- TMEM230 (transmembrane protein 230)
- TBC1D1 (TBC1 domain family member 1)
- DCAF6 (DDB1 and CUL4 associated factor 6)
- ADAR (adenosine deaminase RNA specific)
- DNTTIP2 (deoxynucleotidyltransferase terminal interacting protein 2)
- UBR7 (ubiquitin protein ligase E3 component n-recognin 7)
- CD33 (CD33 molecule)
- GRIK1 (glutamate ionotropic receptor kainate type subunit 1)
- CLCNKB (chloride voltage-gated channel Kb)
- CYP2E1 (cytochrome P450 family 2 subfamily E member 1)
- LDB1 (LIM domain binding 1)
- ADCY9 (adenylate cyclase 9)
- COPS7B (COP9 signalosome subunit 7B)
- WSB1 (WD repeat and SOCS box containing 1)
- TRIM13 (tripartite motif containing 13)
- CCKBR (cholecystokinin B receptor)
- ATP5F1D (ATP synthase F1 subunit delta)
- H2BC8 (H2B clustered histone 8)
- GNL2 (G protein nucleolar 2)
- LMO4 (LIM domain only 4)
- CFAP68 (cilia and flagella associated protein 68)
- CAPN1 (calpain 1)
- HDAC6 (histone deacetylase 6)
- CEP76 (centrosomal protein 76)
- FBXO24 (F-box protein 24)
- LILRB3 (leukocyte immunoglobulin like receptor B3)
- HESX1 (HESX homeobox 1)
- LDLRAP1 (low density lipoprotein receptor adaptor protein 1)
- ADCYAP1 (adenylate cyclase activating polypeptide 1)
- FAM53C (family with sequence similarity 53 member C)
- AGL (amylo-alpha-1,6-glucosidase and 4-alpha-glucanotransferase)
- CDC14B (cell division cycle 14B)
- ADD3 (adducin 3)
- C11orf71 (chromosome 11 open reading frame 71)
- CPD (carboxypeptidase D)
- MVB12B (multivesicular body subunit 12B)
- PKP3 (plakophilin 3)
- EPHA3 (EPH receptor A3)
- FRS2 (fibroblast growth factor receptor substrate 2)
- GCLC (glutamate-cysteine ligase catalytic subunit)
- FUBP1 (far upstream element binding protein 1)
- KDM4A (lysine demethylase 4A)
- DBI (diazepam binding inhibitor, acyl-CoA binding protein)
- KDELR2 (KDEL endoplasmic reticulum protein retention receptor 2)
- ZNF451 (zinc finger protein 451)
- C1QB (complement C1q B chain)
- FTSJ1 (FtsJ RNA 2'-O-methyltransferase 1)
- CHRNG (cholinergic receptor nicotinic gamma subunit)
- ETV2 (ETS variant transcription factor 2)
- TAF4 (TATA-box binding protein associated factor 4)
- MAB21L1 (mab-21 like 1)
- LIMCH1 (LIM and calponin homology domains 1)
- MAP2K2 (mitogen-activated protein kinase kinase 2)
- PAGR1 (PAXIP1 associated glutamate rich protein 1)
- PTK2B (protein tyrosine kinase 2 beta)
- CAPRIN1 (cell cycle associated protein 1)
- ERAP1 (endoplasmic reticulum aminopeptidase 1)
- APMAP (adipocyte plasma membrane associated protein)
- KAZN (kazrin, periplakin interacting protein)
- ITPK1 (inositol-tetrakisphosphate 1-kinase)
- NCR3 (natural cytotoxicity triggering receptor 3)
- DCAF11 (DDB1 and CUL4 associated factor 11)
- KATNA1 (katanin catalytic subunit A1)
- ATF2 (activating transcription factor 2)
- PRCP (prolylcarboxypeptidase)
- PROS1 (protein S)
- APEH (acylaminoacyl-peptide hydrolase)
- CFH (complement factor H)
- CUL9 (cullin 9)
- ATXN2L (ataxin 2 like)
- HCCS (holocytochrome c synthase)
- ELP4 (elongator acetyltransferase complex subunit 4)
- AKAP13 (A-kinase anchoring protein 13)
- NBR1 (NBR1 autophagy cargo receptor)
- CAPN10 (calpain 10)
- BIRC2 (baculoviral IAP repeat containing 2)
- CAV2 (caveolin 2)
- NTRK2 (neurotrophic receptor tyrosine kinase 2)
- C1QA (complement C1q A chain)
- ARHGAP12 (Rho GTPase activating protein 12)
- MEIS3P1 (Meis homeobox 3 pseudogene 1)
- GLUL (glutamate-ammonia ligase)
- B9D2 (B9 domain containing 2)
- PDK3 (pyruvate dehydrogenase kinase 3)

Down-regulated or lower (72):
- ADAM10 (ADAM metallopeptidase domain 10)
- ADAMTS2 (ADAM metallopeptidase with thrombospondin type 1 motif 2)
- ADCK2 (aarF domain containing kinase 2)
- ADCY2 (adenylate cyclase 2)
- AGGF1 (angiogenic factor with G-patch and FHA domains 1)
- AKAP13 (A-kinase anchoring protein 13)
- ARF1 (ARF GTPase 1)
- ARFIP1 (ARF interacting protein 1)
- ATP6V0A2 (ATPase H+ transporting V0 subunit a2)
- ATP6V1D (ATPase H+ transporting V1 subunit D)
- AURKA (aurora kinase A)
- BRD4 (bromodomain containing 4)
- C2 (complement C2)
- CCNF (cyclin F)
- CD40 (CD40 molecule)
- CD55 (CD55 molecule (Cromer blood group))
- CDC6 (cell division cycle 6)
- CDK7 (cyclin dependent kinase 7)
- CFLAR (CASP8 and FADD like apoptosis regulator)
- CHD7 (chromodomain helicase DNA binding protein 7)
- CHKA (choline kinase alpha)
- CHPF2 (chondroitin polymerizing factor 2)
- CHST3 (carbohydrate sulfotransferase 3)
- CLUL1 (clusterin like 1)
- CNTNAP1 (contactin associated protein 1)
- COBLL1 (cordon-bleu WH2 repeat protein like 1)
- COG7 (component of oligomeric golgi complex 7)
- COPB2 (coat protein complex I subunit beta 2)
- CRYZL1 (crystallin zeta like 1)
- CSGALNACT2 (chondroitin sulfate N-acetylgalactosaminyltransferase 2)
- CYP2J2 (cytochrome P450 family 2 subfamily J member 2)
- DDX19A (DEAD-box helicase 19A)
- DEPDC5 (DEP domain containing 5, GATOR1 subcomplex subunit)
- DICER1 (dicer 1, ribonuclease III)
- DKC1 (dyskerin pseudouridine synthase 1)
- DLK2 (delta like non-canonical Notch ligand 2)
- DNAL4 (dynein axonemal light chain 4)
- DNPH1 (2'-deoxynucleoside 5'-phosphate N-hydrolase 1)
- EED (embryonic ectoderm development)
- EIF2S2 (eukaryotic translation initiation factor 2 subunit beta)
- EIF4E2 (eukaryotic translation initiation factor 4E family member 2)
- EVA1B (eva-1 homolog B)
- FAM13A (family with sequence similarity 13 member A)
- FAM149B1 (family with sequence similarity 149 member B1)
- FBXW4P1 (F-box and WD repeat domain containing 4 pseudogene 1)
- FGFR2 (fibroblast growth factor receptor 2)
- FXYD5 (FXYD domain containing ion transport regulator 5)
- GAD1 (glutamate decarboxylase 1)
- GBP2 (guanylate binding protein 2)
- GDI2 (GDP dissociation inhibitor 2)
- GFRA2 (GDNF family receptor alpha 2)
- HADHA (hydroxyacyl-CoA dehydrogenase trifunctional multienzyme complex subunit alpha)
- HEBP1 (heme binding protein 1)
- HLF (HLF transcription factor, PAR bZIP family member)
- HLTF (helicase like transcription factor)
- HSPH1 (heat shock protein family H (Hsp110) member 1)
- JMJD7 (jumonji domain containing 7)
- KNOP1 (lysine rich nucleolar protein 1)
- LINC01565 (long independently transcribed non-coding RNA 1565)
- LPGAT1 (lysophosphatidylglycerol acyltransferase 1)
- MELK (maternal embryonic leucine zipper kinase)
- NUBP2 (NUBP iron-sulfur cluster assembly factor 2, cytosolic)
- RAI14 (retinoic acid induced 14)
- REX1BD (required for excision 1-B domain containing)
- RSU1 (Ras suppressor protein 1)
- SESN1 (sestrin 1)
- SH3BP5 (SH3 domain binding protein 5)
- SINHCAF (SIN3-HDAC complex associated factor)
- TMED10 (transmembrane p24 trafficking protein 10)
- TNIP1 (TNFAIP3 interacting protein 1)
- URI1 (URI1 prefoldin like chaperone)
- ZNF862 (zinc finger protein 862)
